Allantoin_CHP-212
Homo sapiens, Harmonizome dataset Tahoe Therapeutics Tahoe 100M Perturbation Atlas

Allantoin perturbation in CHP-212 cell line (Tahoe Therapeutics)

Set type: drug perturbation
Association: gene-drug perturbation associations by differential expression of gene following drug perturbation
Measurement: gene expression by RNA-seq

Increased expression (100):
DDX1 GAPDH FMN1 VCL TLE4 VIM LGR5 EGR1 PTMA PLAT ZSWIM6 HSP90AA1 ACTG1 RPS6 PRRC2C RPL35A EIF1 MEIS2 EEF2 NUCKS1 RPL23 B2M HSP90AB1 RPLP1 COL1A1
MED13 SCG2 RPL34 RPL26 TMSB10 RNF213 EXT1 CRH AMOTL1 RPL19 TPST1 GLCCI1 THSD4 PKM PSD3 TBX2 TOMM20 RPLP0 ANGPT1 MYO6 S100A9 RPS24 GNAS TPT1 MYCN
NRG1 DDX5 RIGI RPL37A HSPD1 TIMP3 FTL LIMCH1 PABPC1 SEPTIN9 NFAT5 PTPRD THBS1 RPS19 STAT1 ARIH1 SIK2 ARID4B RPS12 COL4A1 ZFP36L1 MX2 TNFRSF19 RNASEH2A PDE3A
POTEF ACTN1 RPL12 JUP CENPF ARID1B RPS27A RPS8 RPS14 PGK1 RPL32 HNRNPH1 TOP2A CLTC PARP14 SET ITGA1 MAP3K1 LOC112694756 CUL3 ZMIZ1 RPL9 FHIT IER3 FAM107B

Decreased expression (100):
- GBE1 (1,4-alpha-glucan branching enzyme 1)
- CDH10 (cadherin 10)
- LINGO2 (leucine rich repeat and Ig domain containing 2)
- UBR5 (ubiquitin protein ligase E3 component n-recognin 5)
- SMYD3 (SET and MYND domain containing 3)
- NREP (neuronal regeneration related protein)
- RBMS3 (RNA binding motif single stranded interacting protein 3)
- FAM13A (family with sequence similarity 13 member A)
- MBD5 (methyl-CpG binding domain protein 5)
- GMDS (GDP-mannose 4,6-dehydratase)
- GULP1 (GULP PTB domain containing engulfment adaptor 1)
- GPC5 (glypican 5)
- HSPA5 (heat shock protein family A (Hsp70) member 5)
- MAML2 (mastermind like transcriptional coactivator 2)
- OGA (O-GlcNAcase)
- ZC3H11A (zinc finger CCCH-type containing 11A)
- RPTOR (regulatory associated protein of MTOR complex 1)
- PTPN13 (protein tyrosine phosphatase non-receptor type 13)
- SBF2 (SET binding factor 2)
- KCTD16 (potassium channel tetramerization domain containing 16)
- UNC5C (unc-5 netrin receptor C)
- TET2 (tet methylcytosine dioxygenase 2)
- ASCC3 (activating signal cointegrator 1 complex subunit 3)
- DACH2 (dachshund family transcription factor 2)
- CEMIP (cell migration inducing hyaluronidase 1)
- MTUS1 (microtubule associated scaffold protein 1)
- KIF26B (kinesin family member 26B)
- GSE1 (Gse1 coiled-coil protein)
- MAP3K2 (mitogen-activated protein kinase kinase kinase 2)
- C1orf21 (chromosome 1 open reading frame 21)
- PALM2AKAP2 (PALM2 and AKAP2 fusion)
- STXBP5 (syntaxin binding protein 5)
- LCORL (ligand dependent nuclear receptor corepressor like)
- CADM1 (cell adhesion molecule 1)
- CCNY (cyclin Y)
- P4HB (prolyl 4-hydroxylase subunit beta)
- NPEPPS (aminopeptidase puromycin sensitive)
- BNIP3L (BCL2 interacting protein 3 like)
- PRTG (protogenin)
- DNAH14 (dynein axonemal heavy chain 14)
- KMT2E (lysine methyltransferase 2E (inactive))
- NGLY1 (N-glycanase 1)
- FNIP1 (folliculin interacting protein 1)
- MAPK10 (mitogen-activated protein kinase 10)
- PLCB4 (phospholipase C beta 4)
- ADARB1 (adenosine deaminase RNA specific B1)
- SLC8A1 (solute carrier family 8 member A1)
- BCAT1 (branched chain amino acid transaminase 1)
- GATAD2B (GATA zinc finger domain containing 2B)
- P4HA1 (prolyl 4-hydroxylase subunit alpha 1)
- XPO1 (exportin 1)
- NDRG1 (N-myc downstream regulated 1)
- AHCTF1 (AT-hook containing transcription factor 1)
- TMEM131 (transmembrane protein 131)
- NPAS3 (neuronal PAS domain protein 3)
- SCD (stearoyl-CoA desaturase)
- UBA6 (ubiquitin like modifier activating enzyme 6)
- SCN9A (sodium voltage-gated channel alpha subunit 9)
- MSI2 (musashi RNA binding protein 2)
- TOX (thymocyte selection associated high mobility group box)
- PRKRIP1 (PRKR interacting protein 1)
- MBNL2 (muscleblind like splicing regulator 2)
- REV3L (REV3 like, DNA directed polymerase zeta catalytic subunit)
- MDGA2 (MAM domain containing glycosylphosphatidylinositol anchor 2)
- PICALM (phosphatidylinositol binding clathrin assembly protein)
- TBC1D19 (TBC1 domain family member 19)
- VCAN (versican)
- MXI1 (MAX interactor 1, dimerization protein)
- DCUN1D4 (defective in cullin neddylation 1 domain containing 4)
- EGLN1 (egl-9 family hypoxia inducible factor 1)
- ANKRD28 (ankyrin repeat domain 28)
- GPR75-ASB3 (GPR75-ASB3 readthrough)
- TANC2 (tetratricopeptide repeat, ankyrin repeat and coiled-coil containing 2)
- APTX (aprataxin)
- ZNF654 (zinc finger protein 654)
- PANK3 (pantothenate kinase 3)
- PIK3C2G (phosphatidylinositol-4-phosphate 3-kinase catalytic subunit type 2 gamma)
- DYNC2H1 (dynein cytoplasmic 2 heavy chain 1)
- NEK7 (NIMA related kinase 7)
- ACACA (acetyl-CoA carboxylase alpha)
- BRWD1 (bromodomain and WD repeat domain containing 1)
- WDR45B (WD repeat domain 45B)
- KIF21A (kinesin family member 21A)
- PYGL (glycogen phosphorylase L)
- PRR16 (proline rich 16)
- ZNF652 (zinc finger protein 652)
- ZNF292 (zinc finger protein 292)
- PDE8A (phosphodiesterase 8A)
- IGFBP3 (insulin like growth factor binding protein 3)
- MBTD1 (mbt domain containing 1)
- CEP95 (centrosomal protein 95)
- ITPR1 (inositol 1,4,5-trisphosphate receptor type 1)
- ARHGAP32 (Rho GTPase activating protein 32)
- FOXK2 (forkhead box K2)
- ABL2 (ABL proto-oncogene 2, non-receptor tyrosine kinase)
- AUH (AU RNA binding methylglutaconyl-CoA hydratase)
- IL1RAPL1 (interleukin 1 receptor accessory protein like 1)
- CUX2 (cut like homeobox 2)
- MGAT5 (alpha-1,6-mannosylglycoprotein 6-beta-N-acetylglucosaminyltransferase)
- SLC39A11 (solute carrier family 39 member 11)
